Generation Mcf-7 Sra Knockdown GSE52385 1
Homo sapiens, Enrichr library RNAseq Automatic GEO Signatures Human

Study: GSE52385
Set type: genes differentially expressed between conditions of a GEO RNA-seq study

Up-regulated or higher (250):
ABAT, AC009022.1, AC009060.1, AC019109.1, AC092641.2, AC129492.1, ACSBG1, ACTG2, AF011889.5, AGAP13P, AGO2, AL136097.1, AL513122.2, AL589743.1, ALOXE3, AMMECR1, ANKHD1-EIF4EBP3, ANXA3, ARHGAP26, AS3MT, ASPDH, ATP5F1EP2, BCAS4, BCL7A, BDKRB2,
BEGAIN, BTG2, C20orf141, C5orf63, C6orf141, CA12, CACNA1I, CACNG4, CALCOCO1, CCDC107, CCL5, CCNI2, CCNO, CEMIP2, CH507-42P11.8, CHURC1-FNTB, CLN8, CNTROB, CPXM1, CRELD1, CRX, CSRNP1, CTD-2192J16.22, CTDSP2, CUX1,
CYP21A1P, DDAH1, DDAH2, DIO1, DNAJB9, DOK7, DSTYK, DUSP5, DYRK1B, EGR3, EHD1, EIF5AL1, ENTPD4, EPHX4, FADS1, FAM222B, FAM3C, FGF11, FHL2, FOS, FOSB, FTCD, FTL, GPC3, GPR137B,
GPR137C, GPR143, GTF2IRD2, H2AC19, H2BC21, H4C8, HLA-DPB1, HMOX1, HSPB8, IAPP, IER3, IFI6, IGHVII-30-43, IRF1, IRF9, ISG15, ISG20, ITGAX, JARID2, JMJD6, JUN, KCNF1, KCNK6, KCTD17, KCTD21,
KIF12, KIF3C, KRT18P61, KRT19, LASP1, LGALS3BP, LITAF, LONRF1, LRRN2, MANSC1, MAPRE3, MEMO1, MGAT3, MICB, MOAP1, MOGAT3, MOSPD2, MSLN, MSMO1, MT-CO3, MT-ND3, MT-ND4, MT-ND6, MTATP6P1, MTCO1P2,
MTND6P4, MTRNR2L3, MXD1, MXD4, MYCBPAP, NAB2, NACC2, NCKAP5L, NDUFC2, NEU1, NFKBIA, NMRK1, NPIPA7, NPM1P23, NR4A1, NUTM2E, ORAI3, OSGIN1, OTOF, PAIP2B, PBXIP1, PCDHGA2, PDCD4, PDZK1, PDZK1P1,
PELI1, PGM2L1, PHLDA1, PIK3R2, PIK3R3, PNRC1, POC1B-GALNT4, POU2F2, POU2F3, PRELID1P1, PRSS22, PSG4, PSG9, PSKH1, PSTPIP2, PTAFR, PTGES, PTMS, RAB5B, RAPGEF1, RASA3, RFX5, RGPD5, RHOB, RIOX1,
RMDN3, RNF38, RP11-108O10.8, RP11-113I24.1, RP11-1319K7.1, RP11-134F2.7, RP11-195E2.2, RP11-514O12.4, RP11-613M10.8, RP11-75L1.2, RP4-669L17.8, RPS19P3, RPS7P3, RPS9, RSRP1, RTL5, RTL8B, RTL8C, RYR3, SAMD4A, SCML1, SCN1B, SEPTIN7P9, SH3BP5, SLC35D2,
SLC3A2, SMARCD1, SMOX, SNIP1, SNX12, SOX4, SOX6, SPDYE10, SPRYD4, SRP9P1, ST3GAL2, STC1, STX16, STX3, STX6, SUSD1, TBC1D9, TBKBP1, TCERG1L, TMEM164, TMEM229B, TMEM265, TMT1A, TNFAIP1, TNFRSF12A,
TNS1, TPM1, TPRG1L, TRIM16, TRIM34, TRPV3, TSPYL2, TUBA1A, UBE2H, UBE2V1, UPB1, USP41P, VGLL4, VWA7, XTBD1, YPEL5, ZBTB4, ZBTB8B, ZCCHC24, ZCCHC3, ZDHHC9, ZFYVE1, ZNF789, ZNHIT1, ZSWIM9

Down-regulated or lower (250):
CHM, UQCRC2, RP11-439L8.2, HMCN1, ELOA, DIPK2A, RACGAP1, SRPRA, LRFN5, MTHFS, EEF1A1P8, NETO2, CRIP2, EHF, PKMP5, COBLL1, RP1-89D4.1, COA7, AC023491.1, PTPN4, ATP6V1C1, CLDN12, FTH1P7, RP11-534L20.4, BRINP3,
RNF111, C1orf198, RP11-10G12.1, IL1R1, RPL41P2, KRT8P13, ZNF664, AAK1, IFT172, SENP3, LBR, RIPK4, AGPAT5, TSEN15, RP11-15J10.1, PKP1, SRA1, HIVEP1, GATAD2A, NEXMIF, SLIT2, KRT18P63, GALNT2, NR1D2, ZKSCAN2,
AIMP2, SKP2, EEF1A1P12, KAT6A, OAZ2, PNPO, PTPN9, IAH1, EEF1A1P6, AP2B1, CHAMP1, BOD1, XK, UEVLD, RP11-673E1.3, RP11-50D9.1, PANK3, RPL36AP26, TTC7B, PDHA1, IL6ST, TMED1, EEF1A1P1, MET, RP1-241P17.4,
PKM, EGLN1, NUS1, MAL2, RPL7P7, SAMM50, PGAM5, MCM6, LCMT2, SSU72, ELOVL7, PABIR2, CMTM4, NIPSNAP2, CTDSPL2, GPR180, TGFBR1, RP11-432B6.3, PKMP1, SKA2, DENR, DUSP2, MTMR9, ADAMTS19, BLZF1,
PDIK1L, ACSL1, SMAP2, TMEM150C, TMEM245, URGCP-MRPS24, UCHL3, MIB1, LINGO1, POLR2M, SLC16A6, ABCB9, SEL1L3, WARS1, KHDRBS1, RPS2P46, ZNF207, MCM2, TTC7A, UBFD1, PPP1R21, UBL3, LIG4, TDG, CPOX,
SYPL1, BACH1, SENP2, JADE3, CERS6, DTL, EFEMP1, DNAAF10, NEDD8, MSRB2, LSM12P1, AMIGO2, BMP2K, C1orf174, RHNO1, SUPT4H1, AEBP2, FBXO17, EPDR1, ZNF268, EEF1A1P19, NR3C1, GTF2H2B, ZNF302, DHODH,
YWHAZP3, RP11-159J3.1, VAV3, RAB31, AMER1, MRPL52, SLC25A51, SCPEP1, SSX2IP, AQP3, DEK, QARS, UHRF1, TSC22D2, CTDSPL, IPO7, MARF1, EEF1A1P5, FGFR1OP2, GPD2, FEN1, RP11-762I7.5, TFDP1, DEPDC1, AURKA,
MTCH2, RPS3P6, LYPD6, HIPK1, JMJD8, TUBBP1, AC007325.3, RFC3, TUBAP2, AASDHPPT, BLTP3A, KIF14, PYGO1, NPHP3-ACAD11, SULF2, DNAJB2, EIF2A, RNF125, ERGIC2, PLEKHB2, SCYL2, PRKAB2, SIKE1, RIC1, TTLL4,
RAB8B, PHF6, SCD5, ERI1, CAMSAP2, NUCKS1, OSBPL11, PPP6R3, LARP4B, IMP3, ANAPC5, UBE2D3, NMD3, KRT8P41, MCL1, TMPPE, TPD52L2, BAMBI, GCH1, CFL2, CCND1, NEK6, YWHAZP6, DCP2, IKZF2,
SNRPGP2, TOP1, KRT18P39, MPZL3, PAK2, GALNT12, SSC4D, VMA21, RPL26P19, BCR, KRT18P10, ENC1, CILK1, ZNF678, KRT18P16, RPS2P7, PAICS, PPIAP3, ABITRAM, CBFB, ALDH1A3, CERK, XYLT1, GMEB1, COCH
